Organism: Homo sapiens
Source: Enrichr library LINCS L1000 Chem Pert
Set type: genes differentially expressed after treatment with a drug or compound
Resource: https://clue.io/

Up-regulated or higher (168):
ABLIM1, ACKR3, AHNAK2, ALCAM, ALDH1A1, ALDH3B1, ALDH6A1, ANKRD6, ANXA4, ATF3, ATP1B1, ATP9A, BACE2, BEX1, BEX4, BTG2, C1RL, C1S, C3, CAMLG, CAPN1, CAPN3, CCDC92, CCN2, CDKN1C,
CES1, CLIP3, CLU, COL21A1, CP, CRYAB, CYBA, CYFIP2, DBI, DDR1, DECR1, DHCR24, DHRS1, DKK3, DMAC2L, DUSP10, EFNA1, EPHX1, ERBB2, ERBB3, FDXR, FOXO4, FXYD3, GAS1, GPRC5B,
GPX1, GPX3, GSN, GSTA1, GSTA4, GSTZ1, GYG2, H1-2, HMGN3, ID4, IDS, IFI27, IFI6, IFITM1, IGFBP2, IGFBP5, JUN, KRT19, LAMB2, LCN2, LMO2, LTBP1, LTBP3, LXN, MAF,
MAGED1, MAGED2, MAOB, MAP1B, MATN2, ME2, MEF2C, MEIS1, MET, MGST3, MSRB2, MYH11, MYL6B, MYLK, MYO6, NDRG2, NDUFA2, NEAT1, NHERF1, NIPSNAP1, NME3, NNT, NPC2, NRCAM, NSG1,
NUPR1, OBSL1, OLFM4, ORAI3, OSBPL9, PBX1, PDCD6, PHYH, PLAAT3, PLAAT4, PLAGL1, PLEKHB1, PLXNB1, POLD4, PRAF2, PROM1, PSME1, PTN, PTP4A3, PYGL, QPRT, RABAC1, RAMP1, RARRES2, RBP1,
RETREG1, RGS1, RNASE1, S100A4, SCAND1, SCD, SECISBP2L, SELENBP1, SELENOP, SEMA3B, SERPINA3, SERPINA5, SERPINF1, SH3BGRL, SLC67A1, SNHG32, SOX2, SOX4, SPAG4, SPATA20, SSPN, ST6GAL1, ST6GALNAC2, SUCLG2, SULT1A1,
SULT1A2, SYT17, TAX1BP3, TCTA, TM7SF2, TNS1, TP53, TPD52L1, TPGS2, TRIM2, TRIM22, TSPAN31, TSPAN7, UCP2, VAT1, WFDC2, YPEL5, ZSCAN31

Down-regulated or lower (113):
ABCE1, ACSL1, ACTN1, ANXA3, ARG1, BAG3, BMP2, BOP1, BRCA1, CA1, CCDC86, CCNE2, CD36, CDC25A, CDC6, CDCA4, CEMIP2, CTPS1, CXCL1, CYCS, DCLRE1C, DDX21, DEK, DIPK1A, DKC1,
DKK1, DPP4, DPT, DSCC1, DTL, DUSP2, DUSP4, DUSP5, DUSP6, ECT2, EFHD2, EIF4EBP1, ENC1, ENO1, EPHA2, ETV1, EXO1, FABP5, FASN, FCN1, FEN1, FGL2, FKBP11, FOSL1, FZD10,
GAL, GINS2, GRWD1, GUCY1A1, H2AZ1, HBD, HBEGF, HMGA2, HSPA8, HSPH1, IER3, IL27RA, IL7R, KCTD12, KIF18B, LHX2, MAFF, MCM10, MCTP1, MNDA, MRTO4, MSH2, MTF2, MTHFD2, MYBL1,
MYBL2, NFE2L3, NOP16, NOP56, NR1H2, PCSK1, PHLDA1, PHLDA2, PLAUR, POLR1G, PON3, PPIF, PRKACB, RAD51, RFC2, RRM2, RRS1, RTN1, S100A7, S100A9, SHB, SLC20A1, SLCO4A1, SMCO4, SPRY2,
SPRY4, SPTAN1, SRM, SRSF7, STK17A, TFRC, TLR4, TNFRSF11B, TUBG1, UPP1, YRDC, ZEB1, ZNF331

Gene set: LJP008 A375 24H-PD-0325901-0.37
